# MCOLN2

Organism: Homo sapiens
Source: Harmonizome dataset LINCS L1000 CMAP CRISPR Knockout Consensus Signatures
Set type: gene perturbation
Association: gene-gene associations by differential expression of gene A following perturbation of gene B
Measurement: gene expression by L1000 assay

mucolipin 2. Mucolipins constitute a family of cation channel proteins with homology to the transient receptor potential superfamily. In mammals, the mucolipin family includes 3 members, MCOLN1 (MIM 605248), MCOLN2, and MCOLN3 (MIM 607400), that exhibit a common 6-membrane-spanning topology. Homologs of mammalian mucolipins exist in Drosophila and C. elegans. Mutations in the human MCOLN1 gene cause mucolipodosis IV (MIM 262650) (Karacsonyi et al., 2007 [PubMed 17662026]).[supplied by OMIM, Sep 2009] (NCBI Entrez Gene Database, 255231)

Increased expression (250):
WDR7, XIC, SPRED2, WASHC4, PAK1, CDCA4, GNAS, ESD, PON3, TFF1, TXNL1, ESR1, COG7, IFIT1, MSMO1, NFATC3, CD52, IFITM1, PRSS8, GAPDH, CDH13, ACP5, ATP6V1D, UGP2, ARNT2,
PRDX2, ARHGEF3, CXADR, ACOX2, TXNDC9, CD40, BEX3, A2M, SCGB1D2, GARS1, DCAF10, CA2, OAS2, GALNT6, WFDC1, DPYD, DUOX2, CPE, ARMCX2, TMEM204, HHEX, UQCRC2, EFNA1, MPZL2, CRABP2,
LPAR6, STMN2, SCGB2A2, RPRD1A, RAB38, ANG, MED6, FABP1, EIF2S3, CALCRL, RPS6KA2, IL27RA, IFI44, PRKACB, ZFP36L2, IFITM3, MYO1D, GULP1, HOPX, PDE2A, PLEKHA1, ZNF750, ABLIM1, ID3, CLNS1A,
NR2F2, PRSS21, ISG15, AQP3, PTPRZ1, DNAJC12, TCF4, TARBP1, CHIC2, CALD1, DLST, ASGR1, CNOT8, SSR4, PHACTR4, RAD23B, TFAP2C, OAS3, SCNN1A, CPA3, PON2, TFR2, ACTB, RNF130, ELK3,
PROS1, MAP7, ABHD10, ZDHHC6, GRIA2, ZFYVE16, SLC6A14, NUAK1, YIPF5, SLC35A3, MPO, STON1, ASF1A, SOSTDC1, GLOD4, RGS10, KLK5, CYTH1, CPS1, OLFM1, PRMT1, A1CF, LAMP3, COX6B1, OGFOD1,
CCNC, PDGFRA, RPL36, MTUS1, OXA1L, SLCO2A1, ST6GALNAC5, GDE1, PITX1, LY96, TRIM14, ESRP2, DPYSL3, ADRA2A, GOT1, HINT1, APOC3, RSL1D1, PHB2, GSTO1, CRABP1, TRIB3, SMAD4, CCT4, AP1S1,
SPRR3, AKR1B10, SRP72, GIMAP4, APEX1, NDFIP1, DACH1, SPINK5, GSTA1, SKIC8, NIT1, CYBRD1, ALB, CHGB, PLSCR3, CD93, GMPR2, DIO1, S100A14, F5, FGB, FZD6, KCTD12, RGS5, SPRR1A,
ID1, CXCR4, FGFBP1, ASF1B, DOP1B, DCTN4, CPB2, SCGB2A1, ATP5MC3, ZKSCAN1, CARHSP1, ERF, CDR2, ATP5MJ, LTB, EEF1A2, C7, SPRR1B, OAS1, HYAL1, LXN, DAXX, SLC25A15, HAUS4, GTF2I,
ALDOB, TSPAN6, SLC25A3, NDUFS4, RASA4, TNFSF10, B3GNT2, MRPL19, PLEKHF2, SERPINA7, SYT1, PLPBP, NOP10, ALG8, REL, CRK, IRF9, ATP5PD, JPT1, UGT2B28, COMMD10, MREG, ERH, MRPL36, CDC6,
SLC35D2, PALLD, ADAT1, VPS4B, ELAVL4, OLA1, FZD7, CEP68, SLC16A1, FGFR2, TUBD1, NMU, RFC2, CDH5, COXFA4, IRF6, DNMT3A, APOH, GTF3A, GCHFR, PPFIBP2, CDS1, DEPTOR, GNAO1, THY1

Decreased expression (249):
RPS4Y1, G0S2, MMP1, CXCL8, PRKAR2B, KDM5D, MAGEA3, TIMM22, EIF1AY, PLAAT3, APOD, CRISPLD2, DDX3Y, CXCL5, PTGS2, VEGFA, NOTCH2NLA, FTH1, SERPINB2, LCP1, CDC20, TNFAIP6, VCAM1, SLC4A4, COLEC12,
ADIRF, WSB1, CXCL3, ADM, MMP7, MTCL1, PFKFB3, FOXD1, CPM, COL1A2, SPON2, FNDC3B, PITX3, TGFB3, KRT19, CDKN2C, NID2, RHOBTB3, LAMP5, PLIN2, PPARG, SCD5, CX3CR1, GLDC, AEBP1,
GEM, NNMT, C3, CLGN, LAMC1, LGR5, S100A8, CP, KAZN, AKAP12, PROM1, ASPA, ABCC4, BEX1, ZBTB20, CA12, MAT2A, HILPDA, IGFBP6, NAV3, S100A9, SKIC2, CXCL2, TNIP1, CHST2,
SLC75A1, SPATA20, PMP22, FAM107A, PTK2B, AKR7A2, S100A12, NAMPT, ERBB4, AXL, BBX, CDKN2A, FOSB, STEAP1, AGAP1, SPRY2, TIMP4, SYNM, PDHX, SLC3A1, ALDH1A3, SYNE3, SLC2A6, CHRDL1, ARHGEF2,
OPHN1, FSTL1, JMJD6, CYP1B1, GAS7, CCND1, ATF3, PGGHG, SMYD3, KANK1, STK26, AGR2, FLNC, GBP1, MAGEA12, ZBTB38, USP9Y, EZR, MIR22HG, MID1, APMAP, H1-2, UCHL1, LOX, MYOF,
PLOD2, ANGPTL4, CXCL1, DUSP5, SAMSN1, PSMB9, TSPO, NRIP3, SYNE1, CCDC86, APOBEC3G, BAG2, CAPRIN2, ADIPOQ, KIAA0930, ITPR3, FN1, GPX3, PPP1R1A, GCLM, COMP, DNAJA3, PTGDS, CCL2, NEAT1,
LRP8, CEBPB, PCDH9, LYN, SMOX, IFNAR2, P3H2, LPAR1, KLK2, CST7, ATP1A2, AKR1B1, COL6A2, MME, CIDEC, LOXL2, C1QTNF3, SOX9, ANGPT1, MTCH1, CALCA, NOTCH2, IGFBP4, KLRK1, ALDH2,
B4GALT5, AOC1, MINK1, MRPL12, EFNB2, CCNA2, SSBP2, TTC17, HSPB8, FCER1G, FBXW12, CIDEA, TPP2, S100A11, PLIN1, FBLN2, NDRG1, TBC1D8, ECM2, ADAMTS1, S100B, FOXC1, DNAJB2, GNG11, TWIST1,
TPPP3, MEIS2, MMP9, HSPA1A, PLTP, SIK1, MICAL1, TARDBP, ZSCAN18, ITM2A, PENK, COPZ2, CFD, CORO2B, BMP2, IKZF1, SCPEP1, NADK, TXNIP, GFPT2, SCAF4, SLC2A1, WTAP, IL6, AK1,
APOL1, GALNT10, PLPP1, IGFBP1, DPYSL2, NMB, STK10, USP48, LRRC17, MAPKBP1, HOXC10, NRN1, CHI3L1, PRODH, TGFBR3, PCCA, ANKRD36, SLC14A1, TMEM164, SNAI2, DLD, ACADVL, BIRC3, TYMS

Link: https://ncbi.nlm.nih.gov/gene/255231
